Organism: Homo sapiens
Source: Enrichr library LINCS L1000 Chem Pert
Set type: genes differentially expressed after treatment with a drug or compound
Resource: https://clue.io/

Up-regulated or higher (120):
ABCG1, ABCG4, ABI2, ACKR1, ADAMTS7, ADAMTS8, AHNAK, AKR1B1, AP1M2, APOE, AQP1, ARHGAP19, ARHGAP28, ARHGEF3, ARID5B, ASB4, ASMTL, ASXL2, ATP1A1, ATP2B1, ATP2C1, ATP5F1D, ATXN10, BCL6, BCLAF1,
BDH2, BIK, BRINP2, CA4, CACNA1A, CACNB2, CALU, CAPG, CAPZA2, CARMIL1, CASP8, CAT, CCDC15, CCHCR1, CCKAR, CCND1, CCR9, CD22, CD44, CD6, CD86, CD8A, CDK19, CEP72, CFH,
CIB2, CLDN7, CNPPD1, COL1A1, COPZ2, CRBN, CREB1, CSF2RA, CYP27B1, CYP2R1, DAP, DEFB1, DEXI, DLEC1, DLGAP4, DNAI2, DRD1, DYRK1A, E2F4, EDEM3, EHD1, ENDOU, ESR1, FAM149B1, FGF20,
FOXO1, GATA2, GATA3, GINS4, GNAS, GNPAT, GPATCH1, GPR65, GRTP1, GSDME, HCRT, HDAC6, HEMK1, HERC6, IL4R, ISOC1, ITGA2B, KIF5C, LAMB1, LAMB4, LAP3, LHX2, LRRC15, NABP2, NIPSNAP1,
NOS3, NPAT, NUP62, PAPPA2, PREPL, PTK2B, PUDP, RAB11FIP2, RAP1GAP, REEP5, RNH1, SESN1, SPEN, TFEB, TMEM109, UTP14A, UTP25, VGLL4, WASHC3, ZNF451

Down-regulated or lower (80):
- CTSS (cathepsin S)
- CALY (calcyon neuron specific vesicular protein)
- CLOCK (clock circadian regulator)
- CD40 (CD40 molecule)
- AGXT (alanine--glyoxylate aminotransferase)
- ANGEL2 (angel homolog 2)
- NR4A3 (nuclear receptor subfamily 4 group A member 3)
- OXCT1 (3-oxoacid CoA-transferase 1)
- NPM1 (nucleophosmin 1)
- ATAD2 (ATPase family AAA domain containing 2)
- BCLAF1 (BCL2 associated transcription factor 1)
- IFT74 (intraflagellar transport 74)
- LILRB3 (leukocyte immunoglobulin like receptor B3)
- CD55 (CD55 molecule (Cromer blood group))
- TMEM258 (transmembrane protein 258)
- CYP2E1 (cytochrome P450 family 2 subfamily E member 1)
- ITGBL1 (integrin subunit beta like 1)
- LAMP2 (lysosome associated membrane protein 2)
- BBS7 (Bardet-Biedl syndrome 7)
- LYRM1 (LYR motif containing 1)
- PPP1R12B (protein phosphatase 1 regulatory subunit 12B)
- IFNW1 (interferon omega 1)
- BIN1 (bridging integrator 1)
- ZNF407 (zinc finger protein 407)
- AICDA (activation induced cytidine deaminase)
- ANKRD27 (ankyrin repeat domain 27)
- ANKRD2 (ankyrin repeat domain 2)
- IL13RA1 (interleukin 13 receptor subunit alpha 1)
- FGFR1 (fibroblast growth factor receptor 1)
- ACO2 (aconitase 2)
- BRD3OS (BRD3 opposite strand)
- PRR5 (proline rich 5)
- TBC1D31 (TBC1 domain family member 31)
- DTX2 (deltex E3 ubiquitin ligase 2)
- PSMC6 (proteasome 26S subunit, ATPase 6)
- AAK1 (AP2 associated kinase 1)
- DNAH3 (dynein axonemal heavy chain 3)
- JMJD7 (jumonji domain containing 7)
- CHIC2 (cysteine rich hydrophobic domain 2)
- ALDH7A1 (aldehyde dehydrogenase 7 family member A1)
- CYP4B1 (cytochrome P450 family 4 subfamily B member 1)
- GATA3 (GATA binding protein 3)
- NR1H2 (nuclear receptor subfamily 1 group H member 2)
- ATG5 (autophagy related 5)
- GFI1B (growth factor independent 1B transcriptional repressor)
- GRM8 (glutamate metabotropic receptor 8)
- IFT122 (intraflagellar transport 122)
- COPB2 (coat protein complex I subunit beta 2)
- UBE3C (ubiquitin protein ligase E3C)
- AFF1 (ALF transcription elongation factor 1)
- GMNN (geminin DNA replication inhibitor)
- MPZL1 (myelin protein zero like 1)
- ERLIN1 (ER lipid raft associated 1)
- CTSZ (cathepsin Z)
- OXA1L (OXA1L mitochondrial inner membrane insertase)
- API5 (apoptosis inhibitor 5)
- NPRL3 (NPR3 like, GATOR1 complex subunit)
- SNHG20 (small nucleolar RNA host gene 20)
- DHRS2 (dehydrogenase/reductase 2)
- CTDP1 (CTD phosphatase 1)
- ZC2HC1C (zinc finger C2HC-type containing 1C)
- CRYZ (crystallin zeta)
- IGFALS (insulin like growth factor binding protein acid labile subunit)
- CEBPB (CCAAT enhancer binding protein beta)
- IL1B (interleukin 1 beta)
- NRXN2 (neurexin 2)
- TNFRSF21 (TNF receptor superfamily member 21)
- DECR2 (2,4-dienoyl-CoA reductase 2)
- FEM1B (fem-1 homolog B)
- TMEM165 (transmembrane protein 165)
- CDHR1 (cadherin related family member 1)
- STAT5B (signal transducer and activator of transcription 5B)
- ADGRE3 (adhesion G protein-coupled receptor E3)
- ADAM18 (ADAM metallopeptidase domain 18)
- ASB1 (ankyrin repeat and SOCS box containing 1)
- CRISP3 (cysteine rich secretory protein 3)
- GNG13 (G protein subunit gamma 13)
- NOSIP (nitric oxide synthase interacting protein)
- DAXX (death domain associated protein)
- ULK2 (unc-51 like autophagy activating kinase 2)

Gene list: CPC006 SKLU1 6H-ingenol 3, 20-dibenzoate-10.0
